Gene list: EBF1
Species: Homo sapiens
Database: Enrichr library LINCS L1000 CRISPR KO Consensus Sigs
Set type: genes differentially expressed after knockdown, knockout, mutation or overexpression of the named gene
Resource: https://maayanlab.cloud/sigcom-lincs/#/Download

Up-regulated or higher (244):
C4BPB, CDV3, MICALL2, ACTG2, HK2, AOC3, SLC2A6, KRT7, RPS4Y1, SLC20A1, UPF3A, MED1, LARP1, CNN1, MEIS2, G0S2, MAOB, NAGK, AEBP1, DCLK1, FLNA, SPEN, IL21R, POSTN, ACKR1,
CCL5, SHTN1, TMPRSS3, COL6A2, COL6A1, SLC52A2, CCN1, CCL21, ABCC3, HNRNPA1, TYMP, NELL2, MLPH, GOLGA8H, IRS1, LAMC2, RRM2, SUV39H1, HSPB8, PIEZO1, TPP1, NUDT9, CDK5RAP3, HSPA6, SAA4,
FXYD5, ZYX, TMEM132A, CHI3L1, INHBA, ACTC1, PABPC3, PARP4, STX16, TBL1X, APOD, IDH1, WDR7, SPHK1, CCL19, MARCO, MGLL, PPFIBP2, SRSF6, PAX5, ARID1A, TRIB3, FABP4, ENAH, RBPJ,
ANO1, PLAAT3, VGF, NDUFS2, DPP3, NVL, HSPH1, SORBS2, PARVB, PLXND1, RAB17, MYH11, IKBKE, TNC, COL9A2, AACS, KDM5D, EFR3A, NPIPA1, INAVA, AKAP12, HSPA1A, RRS1, FMOD, STXBP2,
GSTK1, OSBPL10, S100A11, GGT5, INPPL1, NUP50, DHDDS, SOAT1, ASS1, HYOU1, PTPN18, PTDSS1, FAIM, CADM1, EEF1D, GUSB, PLIN1, TFF3, TGM2, FAM50A, GYG2, ARGLU1, NUAK1, ADGRG2, NFIB,
SRRT, CRABP1, C4BPA, L1CAM, PLA2G2A, CYP1B1, SLC5A6, PIK3C2B, SF3B4, OBSL1, CD36, RETREG2, RARRES2, PLPP2, DBI, RABEP2, PLXNA1, SPR, IRS2, TIMCC, NR2F6, DNMBP, VDR, MFSD1, ERBB3,
GGCT, RARRES1, CXADR, ADIPOQ, ODAM, DDX3Y, KLF2, CALML5, TFF1, SNRNP70, SMARCC2, SYNM, IL32, C1S, CEBPB, CAPN2, FOSB, IGF1, IRAK1, IGF2BP3, PODXL, TAGLN, PNN, PIK3CD, UBR4,
LAMB3, CRP, DUSP6, HOMER2, HS2ST1, TACSTD2, CHRDL1, DNAJB2, HACD2, HOMER3, LY6E, CD40, PLA1A, PRRC2C, CSK, SLC43A3, DEGS1, THBS2, HLA-DQA1, HOXB7, AIM2, UFC1, JUND, NAV2, ADH1B,
GAL, PARP8, MAGEA3, ELF5, TGOLN2, GNAS, PAEP, GLA, MMP7, CES1, QPRT, EIF3A, IL27RA, KCNN4, AMDHD2, UCP2, NASP, GOLGA8A, MXRA5, GRINA, PIP, SF3A2, ACSL1, WDR13, SH3BGRL3,
USP13, NUDC, AKAP8, BRD4, PARP12, IMPDH1, HOXC6, GMIP, DROSHA, MNT, SUN1, STEAP3, C3, INPP4B, GREM1, PMEPA1, ZNF638, NFE2L3, ANP32B

Down-regulated or lower (245):
ACE2, ACTR10, ACYP2, ADCY3, ADD3, ADGRL2, ADIRF, ADM, AKR1C3, AMACR, ANPEP, AOC1, APOBEC3G, ASH2L, ATP11B, ATP5F1C, ATP6V1D, AUTS2, B3GNT2, BAMBI, BBOX1, BEX3, BEX4, BPHL, BPI,
CA2, CAPZA2, CASP1, CAVIN2, CD34, CD9, CEACAM8, CKB, CKS2, CLC, CLDND1, CNN3, COL21A1, COMMD10, COMMD8, COPS4, COX7A2, COX7B, CPA3, CPVL, CRIPT, CST7, CSTA, CTSO, CXCL3,
CYBRD1, DAPK1, DCK, DCUN1D4, DIRAS3, DLK1, DLST, DNAJA3, DNAJB9, DOK5, DSE, DSG3, EAF2, EFNB2, ENPP4, ERLIN2, FBN2, FBXL4, FBXO11, FCER1A, FGFR3, FIS1, FJX1, FKBP1B, FSTL1,
GABARAPL2, GASK1B, GATM, GBE1, GJA1, GNAI1, GOLGA7, GPM6B, GPR37, GPX1, GSTA4, GSTM3, GUCY1A1, GUCY1B1, HBB, HBD, HIGD1A, HIKESHI, HOPX, HPGD, HSPA2, HTRA1, ID4, IFITM1, IGFBP2,
IMPA2, IRF1, IRF7, ITM2A, JUP, KCNJ2, KLF10, KRCC1, KRT13, KRT5, KRT6A, LEPR, LMBRD1, LMO4, LPAR1, LRRC17, LYRM4, LYZ, MAP3K8, MAP7, MBD5, MME, MMP10, MN1, MNAT1,
MS4A3, MTCL1, NAT1, NDUFA7, NDUFB5, NDUFS4, NELL1, NID2, NPR3, NQO2, NTS, NUP37, OLFML2A, PDCD10, PDGFC, PDGFD, PEG3, PELI2, PEX3, PHLDA1, PIGK, PIP5K1B, PLPBP, PLS3, PLSCR4,
POLR2G, POLR2I, POLR2L, PPBP, PPP1R3C, PPP3CB, PRKAR2B, PRKCQ, PRR5L, PSMA6, PSMB9, PSMD10, PTHLH, PTP4A1, PTPRD, PTX3, RAB23, RAB40B, RBX1, RCAN1, REL, RGCC, RGS1, RIOK3, RIT1,
RNASE1, RNF5, RPA3, RPL26L1, RPP40, RRAGA, RSL24D1, S100A12, S100A4, S100A8, S100A9, S100P, SAR1B, SDHAF3, SELENOP, SERPINB9, SERPINI1, SH3BGR, SIRT3, SIRT5, SKP1, SLC14A1, SLC16A4, SLC17A5, SLC2A4RG,
SNRPD2, SPAG16, SPARC, SPON1, SPRR1B, SPRY1, SRC, SRPX2, SSBP2, STOM, TAL1, TCEAL9, TEX30, TFDP2, TFPI, TIMM8B, TM2D1, TMEM126B, TMEM14A, TMEM230, TMEM38B, TMEM47, TNFAIP6, TNFSF10, TNNT1,
TPM4, TREM1, TRIB2, TSPAN5, TSPYL5, TUBB2A, TUSC3, TXNDC9, UBL5, UCHL1, UST, VCAM1, WDR41, WNT5A, XPO7, ZBED8, ZNF395, ZNF571, ZSCAN18, ZSCAN31
